Organism: Homo sapiens
Source: Harmonizome dataset CMAP Signatures of Differentially Expressed Genes for Small Molecules
Set type: small molecule perturbation
Association: gene-small molecule associations by differential expression of gene following small molecule perturbation
Measurement: gene expression by microarray

Increased expression (98):
AAGAB, ABI2, ACTC1, ADAM23, ADAM8, ADRB3, AFF1, AP4E1, APAF1, APOL3, ATP6AP2, BCL11A, BRINP2, CACNA1H, CARD10, CD14, CD1E, CD247, CD3D, CD7, CDADC1, CDC14B, CDH2, CFAP69, CIB2,
CLTA, COL1A1, CRISP2, CROCC, CYP4A22, DCHS2, DENND3, DMPK, DOCK9, DRD1, DRD2, DSG3, DTNB, EFR3B, EGR2, ELOA2, ERG28, EXPH5, FAIM2, FGF6, FOXF1, FZD5, GRK4, GUCY1A2, HPSE2,
IL36R, JAM3, KCNJ8, KIR2DL4, KLF1, KLHL35, KLRC4, L1CAM, LAMB4, LEF1, LIMCH1, MAPK7, MBD2, MCPH1, MPL, MTHFR, MTSS2, MUC5B, MUC6, MYL4, NEK1, NMNAT2, NPY2R, NUDT7, PADI3,
PDAP1, PDPN, PEAK1, PIN1P1, PODNL1, PPIL2, PRB1, PSCA, PSG5, PTGDS, PTGIS, PVRIG, RAC2, SEMA5A, SIPA1, STAT4, SUGP1, TUBA4B, TXNRD2, URB1, VGLL3, VPS45, ZFPL1

Decreased expression (100):
ADCY7, AGMAT, AMT, AOC2, AP1S1, ASPHD1, ATP8B2, B3GNT2, C19orf73, C1orf54, CCDC15, CD82, CES3, CLDN1, COQ8B, CORO7, CPB1, CWF19L1, DCAF13, DNAJA4, EFNA3, EIF2S3, EML4, FAM76A, FBXO22,
FHIP2B, FIP1L1, GINS4, GNA13, GNG4, GTF2I, GUSBP3, H2BC17, HCAR3, HIRA, HROB, HTR1F, IFI6, IFNA17, IFT54, INHA, KCNK2, KMT5A, LATS1, LHX1, LOC729164, LRRC20, LSM14B, LTBP2, MAST3,
MBTPS2, MDM4, MINAR1, MMP2, MOB3B, MOCS3, NALF1, NDOR1, NR1D2, OSGIN1, OTUB2, PARG, PEX26, PHF14, PIP5K1A, PLA2G4C, POPDC3, PRKCE, PSG4, QPCTL, RAB3IL1, RASSF1, RBM41, RNF126P1, RNF43,
SENP7, SLC3A1, SMG1, SNCAIP, SUV39H2, SYCP2, SYNC, TCN1, THRAP3, TMEM209, TRAIP, TRIM25, TRMT13, USB1, VASH2, WDR33, ZBTB22, ZBTB38, ZNF134, ZNF253, ZNF480, ZNF573, ZNF675, ZNF747, ZSWIM1

Set: tobramycin-4162
